GSE185519 1 V 0 GILTERITINIB HUMAN
Homo sapiens, Enrichr library RummaGEO DrugPerturbations 2025

Study: GSE185519
Set type: genes differentially expressed after treatment with a drug or compound
Resource: https://rummageo.com/

Up-regulated or higher (463):
PTRHD1, ANAPC2, GDE1, METTL25, CD302, PRKAR2B, UBL5, NREP, ZNF761, RCSD1, PMFBP1, S1PR3, CNN2, SPACA4, CHERP, BID, CST3, SOWAHD, RNASE6, INTS1, AASDH, NFAM1, MAPK14, TTC7A, RAB40B,
MPZL1, CNOT8, CTDP1, SERPINB2, EEPD1, HSP90B1, ZNF480, C11orf21, PIP4P2, OSBPL5, NLRC5, GNAI2, HADHA, PCDHA6, TMEM167A, FUOM, EIF1AD, NNT, SRSF2, SNAP25, APLP2, MOGAT3, PPP1R14D, PRDX2, SIMC1,
SNRPD3, IVD, ACTR1A, KBTBD4, NCALD, AKR7L, MT2A, CARD6, TASL, PAQR8, LLGL2, SLC25A3, VDAC3, CHST3, UPK3A, EPHX1, MLEC, SPPL3, CYBA, CCR2, INSL4, GXYLT2, VPS72, SLC25A1, C16orf96,
PRPF18, NDUFA10, OGDHL, FKBP8, CARHSP1, UPF2, NDUFB11, LRRC20, TOMM40L, TNFAIP8, IRF8, ZNF212, ATG4C, PHTF1, GGA2, PBXIP1, RAB27A, ILDR2, CPM, DCXR, GCNT1, MLC1, GABRA4, PDIA3, UFC1,
DGKZ, ARPC1B, MTURN, EIF4EBP2, ARL11, C6orf47, PDE3B, TAB1, NEFH, PLEKHB1, PLAC8, RUBCNL, RCOR1, ATP8A2, IRX3, GOLGA7, LAMP5, MS4A4A, IGLL1, ATG4B, HADHB, APBB1IP, ALDH16A1, MOCS2, ELOVL3,
TM2D2, PHKA2, CDC50B, PAGR1, SDF2L1, TMEM205, BMP10, ENDOG, CLPTM1, SLC45A4, HCFC1R1, KCNJ12, WDR89, KDM8, CSGALNACT1, METTL9, KDM2B, PLVAP, S100A4, CALM1, MPND, NHERF1, FA2H, AZU1, ATP2A3,
PINK1, KCTD4, STUB1, CCDC32, DHRS4L2, SERPINB10, ATP6V1C2, PCDHGC3, TP53, CSNK1G2, IL6R, RPL21, GDPD5, NKD2, INTS8, PCDHGA11, GLYAT, PEPD, BSG, TMEM65, SAFB2, DPP9, LAMTOR2, RCAN3, LMO4,
LPXN, HCLS1, HEXA, FASTKD1, SHTN1, HECTD3, ABTB1, CLTA, SGK3, TRAF3IP3, SHQ1, OST4, NUDT7, SLC38A4, RNF34, USP5, DTX4, CCNA1, AP3B1, ZSWIM7, DRG2, PTGER2, CXCR2, STK39, TKFC,
SHOX2, DAXX, WDTC1, RABEP2, RNF40, CD244, CORO1B, NFE2, MPO, UBE2L3, UBA1, MFSD1, IL17RA, SPINK2, FYRD1, PEAK3, SIRPB2, TFEC, SLC25A30, ARL4C, CYB561A3, NDUFB10, FAABTP, OR8H1, LZTS1,
TDRD9, UGT3A1, RGS12, BLVRA, TECTA, THBS4, PRICKLE1, ABCB10, DPEP3, CALR, LYZ, SDHA, IMPA2, TNS3, UBP1, SLC2A4RG, TMEM102, IGFLR1, SPATA33, SNRNP25, EPS8L1, AP1M1, ADI1, HAL, CPNE8,
NFS1, RPSA, GSTP1, PEX11B, USP20, BCL7A, RALGAPA2, COPG2, BPNT1, EXOC3, MT1H, MS4A6A, GLIPR1, ANXA2, AGPAT1, COMP, ARHGAP1, PCYOX1L, MYO18A, ZNF385A, BEX2, ZNF491, CEP162, JARID2, PDIA6,
SLC35A1, TRIM5, MGST1, SNX3, HMOX2, SPART, LILRA2, CEP250, PTPN2, DTD1, AKR7A2, KIAA0930, PAPLN, RXRA, MICAL2, AK2, HGH1, ELOF1, ACTR5, UQCR11, TNN, ISOC2, NDUFB4, NACC2, P2RY6,
OFD1, CLASP2, FOS, EIF3K, P2RY8, SUPT5H, U2AF2, PLIN3, BASP1, COLGALT1, PDLIM1, DYNLL1, SPEF2, IL16, CES1, NCOA4, TMEM8B, SIRT7, MED16, ARMC6, ABTB2, ERP29, AP5M1, NINJ2, ETFBKMT,
DAPK3, CD2BP2, NAGK, OGDH, CCR7, TMOD1, ECHS1, ITGA4, P2RY2, PRRG4, AAMP, TSPOAP1, WIPI2, CLEC11A, CD300LB, EBF3, ZNF428, ZBTB35, CD93, TRIM41, PXMP4, RAB3D, CTSG, SLC26A8, ARID5B,
TECR, TALDO1, ATP8B3, RBM23, IGFBP7, LMAN2L, MEFV, NME2, UBL7, BDH1, CACNA2D3, EMB, ASPSCR1, BBLN, PPIG, TRAPPC1, DNPEP, FUCA1, APRT, EHD1, ATP6V0E1, MSRB1, IRF5, GCHFR, RNF4,
FNBP1, NECTIN1, MTG2, GSN, MEGF6, PDK2, SGTA, PLXNB1, TRIM24, CDK2AP2, GAPT, LAPTM4A, TDRD7, APOBR, MPEG1, ZNF564, PIKFYVE, RABL6, MARCHF3, LSP1, ST3GAL6, ATP6V0D1, F13A1, COG4, PRTN3,
ZNF671, SERPINB8, NPC2, LACTB, MEPCE, ALDH4A1, NFATC4, VAT1L, CEBPD, AKAP1, CRYBG1, CCDC61, ZC3H4, AKR7A3, SETD9, BMP8B, SLC9A7, PRUNE2, MAP3K3, LAMP2, NDUFA3, SCARA3, NGLY1, PCP2, BAG2,
ATP10D, MRPS34, LAMP1, SAMD10, CLNS1A, SHISA2, TMEM59, ABHD3, FAAH2, TPRG1L, SPG7, ZNF362, MT1X, ABCA7, BCL11B, KRIT1, NUCB2, IL12RB2, MXD4, ZFP36L2, SPIDR, NAGA, PBX2, SDK2, BRF1,
RASSF7, CHORDC1, POLR3H, NXT2, SH3BP5L, PRR13, GAB3, TJP2, MESD, SYCP2L, TM9SF2, CDK5, GTF2H5

Down-regulated or lower (819):
TACC2 GART OLAH COPA SLC7A2 FCMR SH3PXD2B TRIM25 STOM DNASE2 ZC3H12C SPIN4 USP18 NDRG1 PLS1 HEATR6 ADGRD1 NCF2 NR4A1 POU6F1 SLC38A5 CD70 CABLES1 CDK8 POLR1E
SEC14L3 IFNB1 CAMK1 DNAAF5 CST7 UBR3 STAT1 ASCC1 SPTB SLC6A12 NECAB2 AP2A2 LZTS3 IL18 PXMP2 FAM20C EGR1 OGT TLR7 MX2 ARHGEF12 SEMA7A PCK2 NARS1 PLAAT4
SLC25A15 STRBP STX1A HERC5 SLC31A1 MGAM2 ATP12A OR2B6 SLC38A1 CDC42BPB HELZ2 XBP1 GTF2H3 PACC1 HOMER1 PPP1R14C CDC42EP5 ADAMTS14 MX1 FAM124A NOB1 PFKP P2RX7 TMBIM6 XPOT
SLC43A1 LGALS3BP FLVCR2 MAP1LC3B TMEM161B VAT1 DNMT3A ZNF697 GPRC5C NRROS DUSP4 EMP3 DLX1 CCM2 SOCS1 SEMA3B ANO6 QSOX2 GYPC LRPPRC PRNP ANK2 SORT1 LTAP1 ZFAND3
MB OCSTAMP KIF21B IFIH1 GPT2 BIRC7 SPARC MOV10 OAS3 CCDC174 DPEP3 LRTM2 CDH24 CTSH GPHN CCND1 MYADM APOL6 SLC9A8 ASAP1 LOC102724560 IPO5 CYP2S1 DLX2 TSPYL4
MAPKAPK3 PTPN6 VEGFA TOMM20 LY6E SLC2A3 MMP14 DUSP5 SYNGAP1 DPYD EIF2AK2 PLEKHA4 TRHDE RFTN1 AGXT TMEM255B ARRB1 ATF4 SYTL3 TCEA1 TBC1D15 CD55 RAB43 LYRM1 DUSP12
UCHL3 WARS1 TMEM144 SUCNR1 SPMAP2 MAML3 SAMD9L ERRFI1 WSB2 ZCCHC7 DUSP8 IRF7 APOL1 CHST11 SLCO4C1 TMPRSS2 GARRE1 UBXN10 TNS1 SLC2A13 AARS1 KCNMB3 AP1AR ITGAM RANBP9
LPAR1 SHFL ICAM1 MARK3 PCNX2 CALCOCO2 GRPEL2 IFI27 NFKBIL1 IRF9 CAMTA2 DHX58 RASD2 LARS1 CIMAP1B CYP2R1 PPP1R15B STC2 PDCD1 TNFRSF18 SPIN3 PRKD2 TJAP1 HLA-DRA TREM2
NPIPA2 FCER2 SMIM3 SDC3 OSCAR FBXW10B ZBTB16 MPP3 PARP12 MYBPH GLO1 RNF19B TMED4 GGT5 KDM7A IRF2BPL SPHK1 PKIB N4BP2 PAPPA2 RFXANK CARD9 IFI6 HIVEP1 SESN2
RBCK1 RABGGTB ATP10A HEBP2 ZNF598 PARP10 LPO SMKR1 DTX3L BTG3 IFNL1 CCR1 SARS1 DOCK7 SEPTIN5 CDK17 ARHGEF6 DBN1 CCR5 ZMYM2 CDC42EP1 SAMD11 GRID1 PVR CNDP2
GAS7 TBC1D16 C11orf24 SEMA4D RHBDD1 PYGB RSL24D1 ASS1 PTK2 ORM1 LCP2 KCTD12 PAICS CCR6 PLAUR CARS1 GSDME MAP3K21 ZNF845 EPRS1 NSMAF LRATD2 PARP9 CNTNAP3B APOL4
FMNL3 CFH JDP2 SLC2A5 JUND PEA15 MAP2K1 ADGRG3 PSAT1 ZXDB TNFRSF10D CCND2 WWC1 IL1RAP OR1C1 MXI1 DCAF5 CMPK2 ADORA2A CBR1 RTN3 MCTP1 NFE2L3 COX7A2L OAS2
TXLNG SEC24D MAN1C1 TMEM231 AFDN XAF1 DDX60 TUBA8 YARS1 PNOC PHGDH PTER KRT79 IL33R SLC7A5 HNMT SIGLEC11 YBX3 VENTX MYC AIG1 SLC25A25 CA9 IFI16 OAS1
EBF4 TIMM9 TOX2 TGDS BBC3 SLC16A3 ARHGAP32 PIGL OGFRL1 LRCH1 BIN2 RPS6KA2 LZTS1 CNOT6L TMEM39A PDGFRL IFI44L NTSR1 INPP5B DZIP1 TMEM268 MBTPS2 IL2RG MEF2B DDIT3
CGAS ENO2 USP32 APOBEC3F TSC22D3 ARRDC4 ZNF664 HSPB7 TAF4B ATF5 ARMCX4 BCAT1 IL31RA IFITM1 GABRG1 CNOT12 DOCK11 AHCYL1 ICOSLG EIF2A NCOA7 NAB2 NR3C1 TMEM167B PARP6
CARD10 ARHGEF11 SETD7 GADD45A REC8 SRI MTHFD1L MARS1 NOL6 KLF3 PCLO JUP PHLPP1 EDEM1 SSX1 MCOLN2 RIOK3 KSR1 PSPH KCNG1 SLC38A2 SLC10A5 GJA1 HSDL2 DCTN4
MCFD2 RAB33A VWA7 CCPG1 HIVEP2 MAGEF1 YME1L1 DR1 CLCF1 DDIT4 HSPA13 KCNE1 KCTD15 ITGAX TRIB1 BCL3 UTP25 RNF145 AP1S2 FAM241A VNN2 TRIM16 FOSL1 PREX2 GNG8
GARS1 NFKB2 NCOA3 EIF1 SEMA3A TUBE1 FLOT1 PRR7 TVP23B RGS1 IQGAP3 NOLC1 SPICE1 ALDH1A3 DSCAM HSPA6 DGKH PLAU GPR84 SLFN12L PYCR1 DCTD SIAH2 ALDH1L2 ATF3
JAK3 SLC25A36 EIF3D TRMT11 BCL2A1 DPYSL2 NECTIN2 GTF2H4 SERPINE1 ADM2 IFRD1 EPSTI1 CCRL2 PDGFB DARS1 SOCS3 MITF KLHL5 NAMPT CALCB INTS6L CECR2 GRB10 CDHR4 IER3
SH3PXD2A ARID3B PPM1E EPS8 HEMK1 RAB3GAP2 CD52 CCSER2 OASL SLC6A9 NIPSNAP3B SH2D2A SLC39A14 MAFB RTCA CHEK2 SHMT2 GPR52 GDF15 RCN1 BATF3 LILRA5 PLXNA1 NUP205 TERF2IP
FERMT2 CALML4 ITGA6 SMURF1 SLC3A2 STK40 COPG1 PLXNA2 KIZ RGCC NIBAN1 ITGB5 PXK METRNL LMAN1 VLDLR SLC8A2 AGA USP22 KLHDC7B COXFA4L2 IRF2BP2 SLC1A4 MXRA7 GLI1
TEX54 MAN1A1 DNMT3B RFX3 CEACAM21 IFI44 AHCTF1 FAM216A CHMP5 RAD23A TIMM44 ACAD11 NPIPA9 IFIT5 EXT1 HERC6 FCGR2B RHOQ HS6ST1 MYOF FAF1 PKDCC ULBP1 PTPN11 DSC3
UPP1 IL2RA PARP14 CD209 CDK4 PTPN22 POLR3A PTP4A3 DHRS3 ZC3H11A ANGPTL1 PLP2 PRELID3B PFKM NRTN RBM34 ADAMTSL4 RFX2 TNNT1 IFIT2 SPAG9 PPP1R15A DENND3 LONP1 NDRG2
AHR TTC39B SERPINB6 TTC19 ACSM3 RDH11 SLC7A1 INPP1 KIFC3 PTGIS RGMB MAFF CDC42SE1 SLC7A11 MYLIP CHAC1 DCP1A GTF2F2 EIF3C SEPTIN11 EPX RAB31 COPB1 PUS1 TESPA1
CLIC4 STK24 RPAIN RASL10B B3GNT5 HNRNPLL C1orf198 CDPF1 EIF4EBP1 TRIB3 PNMA1 ATF7-NPFF ANTXR2 RSAD2 S100A11 DNAJC1 PLSCR1 SLC11A1 GUCY2F IER2 TRAF1 ZNF117 LSM8 HEG1 SLFN5
PDPK1 IGFBP2 HAX1 UTP6 ANKRD28 PTGFRN RHOBTB3 HASPIN CXCL10 DAGLA EIF4B P3H3 BHLHE40 IFIT1 TRPM7 TGM2 TP53INP2 NMT2 PIM3 B4GALT1 C8B LAP3 UTP14A NAT10 PHKA1
ZNF558 ADGRB1 ISX TWF2 ELOVL4 CEP57 STON1-GTF2A1L ULK1 AGPS CDT1 IARS1 SPRY1 F2R DLGAP3 FCGR2C ADGRE5 SLC26A3 POLR3C RNF144A RELB AXL GBP4 BIVM-ERCC5 SLC6A8 MRPL10
ISG20 NPM3 NTRK1 ISG15 AGAP1 ASNS INPP4B SKIL EHBP1L1 TMC6 TRIO PPTC7 MAML2 ACTN1 STON1 SCGB1A1 PKD1 SPRY2 CCNI USP48 NMD3 HIPK2 CD80 TMEM154 TNFRSF10B
CD3D CLCN4 CORO1A SBDS ANGPTL2 FZD4 ACVR1B ALOX5AP COL21A1 ZNF286A PRPSAP2 IL4I1 SH2D4A EPHB2 LRRC8D CNBP ABI2 GDI2 CCL5 TARS1 CEBPG MSTO1 SIGLEC1 ALOX12 UBQLN1
SNTB1 IL15RA FYN ENPP2 PILRA ECPAS TRIP10 CASP7 APOC1 BRDT SYNPO2L SMOX EEF1A2 RNF187 ECI1 IFIT3 CEBPB ST6GALNAC3 DNAJC10 TFDP3 MLST8 PRR3 NEDD4 RSL1D1 RNF41
XAGE1A FYTTD1 DUSP28 CD109 DENND5A CXCL11 SLC7A8 PDGFA AGPAT4 ID1 ST6GALNAC6 PLK3 PGAP1 PSTPIP2 ACBD6 MTHFD2 SOCS6 ISL2 NES CCDC188 OTUD7B OPN3 HIC1 EIF2S3 MRAS
SRP72 CCNH NCAPG CBX6 ANGPT1 CARM1 ETV5 DES FURIN ZNF205 REPS1 TCTN1 XIRP1 MRGPRX3 TSEN15 GDAP1L1 NLRP12 KIAA0232 COG5 PLIN2 ZFP36L1 CACNA2D4 TM6SF1 ANKH WAC
ERFE OTOF SLC35D4 ZBTB46 CLEC4G RIPK2 RAB11FIP2 PMP22 S100P GALM RAB17 ARHGAP6 ACSL1 CISH NAV2 MB21D2 VSIG2 SLC1A5 C9orf153
